# Lsd1 Oocyte knockout GSE73803

Organism: Mus musculus
Source: Enrichr library RNA-Seq Disease Gene and Drug Signatures from GEO
Set type: genes differentially expressed between conditions of a GEO RNA-seq study
Resource: http://www.ncbi.nlm.nih.gov/geo/

Up-regulated or higher (498):
Emg1, Specc1, Dtna, Rex2, Rbm44, Kera, Coprs, Zfp979, Reg3d, Tenm4, Nrcam, C87436, Fbxw10, Fancd2, Ttyh2, AU018091, Cox7a2l, Lurap1l, Dynlt5, Hif3a, Ttc39b, Mrpl9, Rbm17, Gm5723, Clgn,
Eif3k, Frk, H2ac19, Papss2, Gca, Hoxa7, Itgb1bp1, Esd, Sqstm1, Slc43a1, Zfp600, Idh3g, Zfp512, Chpt1, Lyn, Selenop, Actg2, Unc79, Tmem107, Gm4353, Fbxo15, Ift46, Prrg4, Fndc5, Celf3,
FUT10, Adprm, Il34, Tmem67, Zswim5, Rpl36a, Ccdc40, Shisa5, Zc4h2, Ube2u, Mbl2, H2-Aa, Klhdc1, Hsd17b7, Tmed9, Wdr70, Cntd1, Appl2, Rpa2, 1700012B07Rik, Ccdc88a, Fam217a, Dtd1, Oacyl, GM10800,
Coxfa4l2, Siva1, Ccdc28a, Arhgef28, Xlr3c, Sc5d, Cflar, Gnat1, Pnp, Fbxo9, Fsd2, Arln, Pole3, Ptpre, Mmadhc, Rpl23, Trem1, Tnfsf13b, Zfp341, Itgb2, Zcchc7, Ctcfl, Slco1a4, Hmgb3, Epcam,
Slc4a3, Kdelr1, Mpzl1, Atg10, Upk3b, Pecam1, Dppa4, Pcp4, Rad1, Trim6, Abca1, Raph1, Pkig, Lepr, Dtx3l, Oosp1, Btn1a1, Fra10ac1, Ntn1, Pcbp3, Tmc7, Glo1, Mpeg1, Rhobtb3, Ano7,
Rasgrp4, Nubpl, Smoc1, Eif3j1, Zc3h7b, Tcstv3, Tpm2, Rin2, Mbp, Stard7, Tuba3a, Nfatc1, Anapc11, Zfp820, Zfp978, Bpgm, Camk1g, H2-K1, Morn4, Scd2, Ppef1, Nrep, Polr2g, Golph3l, Cyp4v3,
Tceal9, Tmc5, Drc3, Dnaaf11, Gabarap, Mrpl48, Slc44a3, Nphp3, Ptgr1, Ntpcr, Chic1, Prim1, Dppa1, Emb, Slc39a1, Kdm5b, Kcnk1, Zfhx4, Hmgn1, Tubb2a, Oxct1, Snrpc, Fastkd1, Chst7, Ctsl,
Popdc2, Hmgn3, Arid3c, Fabp7, Omt2a, Snrnp70, Def8, Vcan, Pgk1, Ada, Gli2, Ceacam10, Tm9sf5, Cyfip2, Mmp24, Myrfl, Ccng1, Mkrn2os, Fmo4, Klf11, Swap70, Smim14, Prcp, Gpx1, Ltbp4,
Haus1, Il23a, Acer1, Zfp998, Zcwpw1, Atp6ap2, Ablim3, Lage3, Tet1, Ctla4, Lrp2bp, Intu, Ptges3l, L2hgdh, Gtf2ird1, Ddx19b, Mtmr11, Praf2, Tns2, CAAA01093181, Hmgn5, Ago1, Arl14epl, Aox4, Thg1l,
Nedd8, Fam171b, Dnajc5g, Cyth1, Ccdc158, Tspan1, Ndufa8, Ctsd, Gapdh, Maged1, Wbp2nl, Cimip2a, Tulp2, Tceal8, Tcl1b5, Wasf3, Kpna7, Cyp2c53-ps, Sh3bgrl, Ahnak, Ptpn3, Plekhb1, Zfp458, Gulo, Tuba1b,
Ptprq, Glrx2, Gtsf1l, Galnt6, Rab25, Rsph3b, Sgms2, Prmt2, Arap3, Arl2bp, Mmachc, Nsmce4a, Ganab, Cd4, Sdhc, Rps4l, Zfp984, Tcf4, Gpd2, Serpinb8, Pak2, Rnh1, Rpl34, Atxn7l1, Smim26,
Dpysl5, Lars2, Capn5, Magea10, Atp6ap1, Zfp870, H4c4, G530012D18Rik, GM15662, Pex11a, Sat1, Xlr3a, Myom2, Arpc3, Spmap2l, Slc28a3, Phf11d, Drc1, Frmd3, Slc26a5, Capza1, Inha, Bcas1, Cdc25b, Akr1cl,
Ndufa2, Ptpn22, Chac2, Tfpi, Clspn, Prr13, Hsd3b1, Mnat1, Eny2, Fstl5, Dppa3, Lmln, Hephl1, Osbpl1a, Ccdc107, Macroh2a2, Gpr68, Parn, Msr1, Gja1, Zfp521, Ptgs2, Dppa2, Tbx5, Id3,
Prox1, Fam177a, Tor3a, Ftl1, Nudt19, Muc20, Lmbrd1, Prdm1, Ptk2b, Prl8a2, Akr1b8, Sox6, Il18r1, Cldn15, Dynlt2b, Pde10a, Cnpy4, Kif21a, Abca12, Ftdc1, Gpnmb, Slc23a3, Gle1, Npnt, Podn,
Plau, Tbpl1, Tcstv1a, Tmsb4x, Ifrd1, Lamtor3, Thbs1, AW822252, Peli2, Rpl9, Cnpy2, Gstm5, Slco4c1, Tuba1a, Radx, Siah1b, Mt1, Ccdc201, Adamts9, AW551984, Cetn3, Dnajc5b, Phkg1, Fbxw25, Eya4,
Stxbp1, Ung, Arsb, Hsdl2, Smim11, Cacng7, Msi1, Heg1, Erbb4, Cntn6, Bod1, Fos, Iqcb1, Bcat1, Wfdc3, Zfp260, Stx11, Cdca8, Cobl, Nde1, Hnmt, Gab1, Etfb, Lrrc49, Omt2b,
H3c6, Atp6v0a4, Iftap, Slc6a13, Usp11, Iglc2, Exo5, Grm4, Zfp939, Psap, Bcas2, Krt25, Ascc1, Dync1i1, Taok3, B2m, Cyp19a1, Gdf9, Helz, Schip1, Cfap300, Gm7972, Zfp940, Mansc1, Fkbp9,
Kpna2rt, Lyz2, Preb, Zfp551, Pnma5, Ptpn6, Zfp710, Apoe, Tuba1c, Ccp110, Rap2c, Gsto2, Cpn1, Map2, Lrrc17, Arhgap24, Creb3l1, Zdhhc9, Ly96, Emd, Zbed3, Cst3, Ccdc42, L3mbtl3, Mcm6,
Bhlhe41, Cimip1, Phyh, Batf3, Meioc, Akr1a1, Ndufa1, Cd68, Dcdc2a, Zfp825, Eif4a2, Aldh5a1, Jtb, Or52b6, Psmd4, Ptdss2, Ccdc180, Ppp2r2a, Dock6, Fbxw26, Phf21a, Gucy2c, Prkd1, Aldh1a2, Myt1,
Atp8a2, Mad2l1bp, Gnrh1, Zfp141, Ndufa9, Mgam, Spp1, Raet1d, B4galt4, Nup85, Odc1, Snrpg, GM10718, Vcf1, Gsdmc3, Smco4, Tmem237, Pla2g4a, Comt, Gm10273, Lrrc36, Paqr6, Prelid3b

Down-regulated or lower (497):
Resf1, A430033K04Rik, Pramel52-ps, Abhd17b, Abl2, AC163611, Accsl, ADSS, Ago3, AI314180, Akap12, Akap13, Akr1b1, Alg13, Ankrd17, Ankrd44, Anxa7, Apc, Appl1, Arf1, Arfip1, Arid1a, Arih1, Aspm, Atf2,
Atmin, Atp2a2, Atp5f1b, Atrx, Atxn2, Atxn2l, AU015836, AU022751, Baiap2l1, Bcl2l10, Bcl9, Birc3, Bmi1, Bmp15, Bmpr2, Bnc1, Bnip3l, Bod1l, Bptf, Brca2, Brd4, Brdt, Brwd1, Btg4, Bub1b,
C2cd5, C87414, C87499, C87977, Calm1, Calm2, Ccdc117, Ccdc186, Ccdc6, Ccdc69, Ccdc92, Ccnb1, Ccno, Cd55, Cdc27, Cdc37l1, Cdc42se2, Cdca5, Cdk12, Cdo1, Cdr2, Cecr2, Cenpf, Cenpn, Cers6,
Cfap97, Chd9, Chek1, Chsy1, Cited2, Cltc, Cnbp, Cnot1, Cnot6l, Cnst, Cobll1, Cop1, Cops2, Cpa1, Cpeb1, Crebbp, Csnk1e, Csrnp2, Ctsh, Cul1, Cul4b, Nopchap1, D6Ertd527e, D7Ertd443e, Dazl,
Dbf4, Dcaf7, Dcp1a, Dcun1d1, Ddx3x, Degs1, Depdc7, Dicer1, Dnaja1, Dnajb1, Dnajb4, Dnmt1, Dph6, Dusp7, Ftdc2, E330034G19Rik, Edrf1, Eea1, Eif2s2, Eif4a1, Eif4e1b, Eif4e3, Eif4enif1, Eif4g2, Eif5b,
Elavl2, Eloc, Elp2, Ep300, Ep400, Epc2, Ermp1, Ern1, Esco2, Esrp1, Ezh2, Fam193a, Fam199x, Fam8a1, Fat1, Fbxo28, Fbxo30, Fbxw14, Fbxw15, Fbxw18, Fbxw19, Fbxw21, Fbxw22, Fbxw24, Fbxw28,
Fdft1, Fhip1a, Fip1l1, Fmn2, Fmnl3, Fnbp1l, Fndc3a, Foxj3, Foxo1, Foxo3, Fyco1, G3bp2, G6pdx, Gatad2b, Gcnt4, Gdpd1, Glce, Gli3, Glrx, Pramel51, Pramel25, Pramel26, Elobl, Gm2042, Mtrnr2l7,
Gm29216, Pramel47, Pramel57, Gm21940, Ube2frt, Pramel58, Gnai1, Golph3, Gpbp1, Gpr137c, Gtf2a1, Gxylt1, Gyg1, H1f8, Haus3, Hbp1, Hdlbp, Hif1a, Hipk2, Hivep1, Hjurp, Hmgcs1, Hs2st1, Hsp90aa1, Hspa4,
Hspa8, Hsph1, Huwe1, Iars1, Ice1, Ifitm6, Igf2bp2, Igsf3, Jag1, Jak2, Kbtbd7, Kbtbd8, Kcmf1, Kcnh1, Kdm2b, Kdm6a, Kdm6b, Kdm7a, Khdc1a, Khdc1b, Kif14, Kif23, Kif4, Klhl8, Kmt2c,
Kmt2d, Kpna2, Kpna3, Kpnb1, Ktn1, Lamb1, Larp4, Ldhb, Lhx8, Lmo7, Lpin2, Lrr1, Lrrc28, Lrrc8b, Lsm14b, Luzp1, Map1b, Map4, Map4k5, Mapk8, Mapkap1, Marf1, Mark2, Mat2b, Max,
Mbtd1, Mctp2, Mdm4, Med21, Meis2, Mki67, Mllt10, Mllt3, Mos, Mphosph8, mt-Atp6, mt-Atp8, mt-Co1, mt-Co2, mt-Co3, mt-Cytb, mt-Nd1, mt-Nd2, mt-Nd3, mt-Nd4, mt-Nd4l, mt-Nd5, Mtf1, Mtmr14, Mtus1,
Myo5b, N4bp1, N4bp2, Natd1, Nav2, Ncoa2, Ncoa4, Nelfa, Nexn, Nfya, Nin, Ninj2, Nlrp14, Nlrp2, Nlrp4a, Nlrp4f, Nlrp5, Nlrp9a, Nlrp9b, Nlrp9c, Nobox, Nop56, Npc1, Npm1, Nsmce2,
Nucleolin, Nudc, Nup214, Nup98, Nusap1, Oas1c, Oas1e, Obox1, Obox2, Obox5, Ooep, Oog1, Oog3, Oog4, Oosp2, Oosp3, Osbpl8, Oser1, Otud4, Pacsin2, Paip2, Pak1, Pan3, Pcgf1, Pcm1,
Pcnt, Peak1, Phf20, Phf3, Pias1, Pik3r1, Pik3r4, Pkd2l2, Pla2g4c, Plat, Pld1, Pou2f1, Ppfia1, Pphln1, Ppp2r5a, Ppp4r2, Pramel13, Prc1, Prdx1, Prrc2c, Psenen, Psme4, Ptpn21, Pttg1, Qser1,
Rab21, Rab7, Rad50, Ralbp1, Ranbp9, Rap1a, Rb1, Rb1cc1, Rbbp7, Rbm18, Rbm25, Rbm26, Rbm27, Rbpms2, Rdx, Rest, Rev3l, Rfpl4, Rgs2, Rhpn2, Rif1, Rimkla, Rlim, Rnf220, Rnf24,
Rnf38, Rnf4, Rock1, Rpl18a, Rpl39, Rpl41, Rrm2b, Rsl1d1, Rspo2, Rubcn, Sall4, Sap130, Sart3, Scyl2, Sec16a, Senp6, Setd2, Sfmbt1, Siah1a, Sin3a, Ski, Skp1, Slain1, Slain2, Slbp,
Slc39a10, Slc45a3, Slc7a11, Slc7a2, Slf2, Smc4, Snx18, Sod1, Spin1, Spry4, Srcap, Srpk1, Srrm2, Ssb, Stard13, Stk35, Strn, Stt3b, Sub1, Suco, Surf4, Suz12, Syce2, Syne2, Tacc2,
Tacc3, Taf3, Taf9b, Taok1, Tasor2, Tbc1d14, Tbc1d15, Tbc1d8, Tcea1, Tcf20, Tdrd1, Tent5c, Tet3, Tiam1, Ticrr, Tiparp, Tjp1, Tle6, Tmem243, Tmem60, Tmtc1, Tnpo1, Tnrc6b, Top1, Tpgs2,
Tpr, Trim24, Trim60, Trim61, Trim75, Trip12, Tsc22d1, Tti1, Ttk, Ttn, Tubb6, Ubb, Ube2d2a, Ube2d3, Ube2g1, Ube2h, Ube2k, Uhrf1, Unc5c, Usp15, Usp19, Usp34, Usp46, Usp9x, Utp4,
Wapl, Wee2, Wnk1, Wwc2, Yap1, Ybx3, Yipf6, Ythdf3, Ywhae, Ywhag, Ywhaz, Zar1, Zc3h6, Zdhhc24, Zfhx3, Zfp57, Zfp592, Zfp616, Zfp655, Zfp957, Zp1, Zp3

Study: GSE73803
